Organism: Homo sapiens
Source: Enrichr library LINCS L1000 Chem Pert
Set type: genes differentially expressed after treatment with a drug or compound
Resource: https://clue.io/

Up-regulated or higher (110):
AAGAB, ACSBG1, ADH5, AKR1B1, AMDHD2, ANKRA2, ANP32A, ANXA11, AP2S1, APOE, AQP1, ARHGAP25, ARHGAP33, ARHGAP35, ARID5B, ARL6IP1, ARMC9, ARMCX6, ASRGL1, ATP11A, ATP1A1, ATP2B1, ATP2B3, ATP5F1D, ATXN2L,
AURKA, BAP1, BCLAF1, BCR, BRD4, C2CD5, CACNG4, CACNG5, CCKBR, CCL25, CCR9, CD93, CDC40, CENPS, CEP83, CHD7, CHD8, CHMP1B, CLDN7, CLN8, CLTB, CNPY2, CYP2C9, CYTH1, DHRS7,
DNAH9, DNAJC15, DPT, DTL, EDEM3, EGFR, EIF2S2, EIF4E2, EIF6, EMC7, EN1, EPOR, EPS8L1, F8, FADS1, FAM149B1, FMO2, FOXO1, FSTL3, FZD3, GMCL1, GYPA, HCG4, HEBP1, HEMK1,
HERC6, HNF4G, HNRNPAB, ICAM3, IGFBP1, JPT2, LAMA2, LAP3, LOC100499177, LYRM1, MAP3K4, MPIG6B, MVB12B, NABP1, NOP16, NOS3, NR0B1, NR0B2, OTOF, PAGR1, PHGDH, PHKB, REX1BD, RRP1B, SH3BP5,
SLC27A3, SMNDC1, SYK, TMEM97, UBE2C, UBQLN2, XBP1, ZC3H7B, ZNF821, ZNF83

Down-regulated or lower (73):
- TJAP1 (tight junction associated protein 1)
- ITCH (itchy E3 ubiquitin protein ligase)
- RPA1 (replication protein A1)
- DAXX (death domain associated protein)
- TBC1D16 (TBC1 domain family member 16)
- ZNF132 (zinc finger protein 132)
- FZD2 (frizzled class receptor 2)
- GPATCH3 (G-patch domain containing 3)
- TRAPPC3 (trafficking protein particle complex subunit 3)
- ID4 (inhibitor of DNA binding 4)
- ATF4 (activating transcription factor 4)
- DDX4 (DEAD-box helicase 4)
- LSR (lipolysis stimulated lipoprotein receptor)
- MIA2 (MIA SH3 domain ER export factor 2)
- KIAA0509
- GRIN1 (glutamate ionotropic receptor NMDA type subunit 1)
- EDA2R (ectodysplasin A2 receptor)
- ATP2B2 (ATPase plasma membrane Ca2+ transporting 2)
- ADK (adenosine kinase)
- GLRX (glutaredoxin)
- ZNHIT3 (zinc finger HIT-type containing 3)
- CASKIN2 (CASK interacting protein 2)
- NPEPL1 (aminopeptidase like 1)
- GFI1B (growth factor independent 1B transcriptional repressor)
- CD81 (CD81 molecule)
- IDS (iduronate 2-sulfatase)
- CLN3 (CLN3 lysosomal/endosomal transmembrane protein, battenin)
- PMEPA1 (prostate transmembrane protein, androgen induced 1)
- ZNHIT6 (zinc finger HIT-type containing 6)
- YME1L1 (YME1 like 1 ATPase)
- NQO2 (N-ribosyldihydronicotinamide:quinone dehydrogenase 2)
- PBX1 (PBX homeobox 1)
- TAPBPL (TAP binding protein like)
- WNT7A (Wnt family member 7A)
- RREB1 (ras responsive element binding protein 1)
- CLU (clusterin)
- DBI (diazepam binding inhibitor, acyl-CoA binding protein)
- CTTN (cortactin)
- OXA1L (OXA1L mitochondrial inner membrane insertase)
- PHKA1 (phosphorylase kinase regulatory subunit alpha 1)
- NTRK2 (neurotrophic receptor tyrosine kinase 2)
- STAT5B (signal transducer and activator of transcription 5B)
- LHCGR (luteinizing hormone/choriogonadotropin receptor)
- WSB2 (WD repeat and SOCS box containing 2)
- PPP1R14B (protein phosphatase 1 regulatory inhibitor subunit 14B)
- ANKRD12 (ankyrin repeat domain 12)
- ANK1 (ankyrin 1)
- CTSE (cathepsin E)
- KAT8 (lysine acetyltransferase 8)
- BMAL1 (basic helix-loop-helix ARNT like 1)
- REEP4 (receptor accessory protein 4)
- ENSA (endosulfine alpha)
- PKLR (pyruvate kinase L/R)
- GALE (UDP-galactose-4-epimerase)
- ZNF79 (zinc finger protein 79)
- EP300 (EP300 lysine acetyltransferase)
- TRAM2 (translocation associated membrane protein 2)
- MAP1LC3B (microtubule associated protein 1 light chain 3 beta)
- RUVBL1 (RuvB like AAA ATPase 1)
- IL9R (interleukin 9 receptor)
- KIF3B (kinesin family member 3B)
- AMOT (angiomotin)
- DUSP1 (dual specificity phosphatase 1)
- PSMD9 (proteasome 26S subunit, non-ATPase 9)
- CD63 (CD63 molecule)
- TFDP1 (transcription factor Dp-1)
- IL12A (interleukin 12A)
- CPOX (coproporphyrinogen oxidase)
- ZNHIT2 (zinc finger HIT-type containing 2)
- ZNF783 (zinc finger protein 783)
- BNIP3 (BCL2 interacting protein 3)
- TEF (TEF transcription factor, PAR bZIP family member)
- CCL5 (C-C motif chemokine ligand 5)

Gene set: CPC006 RMUGS 6H-bjm-ctd2-9-10.0
